Organism: Mus musculus
Source: Enrichr library RNAseq Automatic GEO Signatures Mouse
Set type: genes differentially expressed between conditions of a GEO RNA-seq study

Up-regulated or higher (250):
Sirt5, Magohb, Cpt1b, Smarce1-ps1, Papss2, Adcy10, Capza1-ps1, Ckmt1, Kcna5, AU021092, Gm4742, Gm5578, Tnfsf10, Prg4, Nfil3, Dach1, AK157302, Cables1, Arhgap24, Klhl5, Tmtc4, Scube2, Gm10052, Slc7a6, Jmjd7,
Axin2, Dynlt1-ps1, Gm14117, Gm4076, Pfas, Syde2, Mup7, Mettl15, Mettl25, Serpinb2, Nacad, Kit, Dcst1, Gm15542, Gm10273, Tspan7, Upk3b, Sun1, Pxmp2, Myom3, Apcdd1, Samd5, Gpr165, Gm6123, Sema3d,
Prrt4, Gm10171, Erg, Bmf, Tmem47, Adam22, Trpc3, Pmvk, Pcdhb22, Smad7, Rpl15-ps3, Gm5537, Flvcr2, Epha4, Gm5308, Glt28d2, Tiam2, Stc2, Mgl2, Gsto2, Ptch2, Slc20a1, Rasgrp2, Gstp1, Snapc1,
Mblac2, Rffl, Timm21, Esm1, Gm6563, As3mt, Clcn6, Clu, Phyhip, Tspan2, Gm14308, Negr1, Apoo-ps, Cd247, Syt14, Gucy1a1, Gm3512, Cndp1, Zfp980, Tulp3, Cadps2, Nudt12, Cd209f, Gm2974, Spa17,
Hey2, Sncaip, Rpl39-ps1, Zic1, Prickle1, Tnfaip8l1, Megf10, Gng11, Il11ra2, Gpr156, Fam228b, Ica1, Gm10644, Tmem254, Cd300lf, Unc45b, Rtn4ip1, RP23-457I3.2, Spock2, Clec1a, Nfe2, Asxl3, Galm, Adamts8, Fkbp4,
Dusp4, H2-T10, Gm37240, Nos2, Rps6-ps4, Zfp607a, Idi1-ps1, Gm43191, Rnf26rt, Gm5436, Rnft2, Nrip2, Or51e1, Cdkn2b, Gm21985, Ttll2, Prkcg, Gm43302, Pitpnm3, Tet1, Gvin-ps4, Inpp1, Ndrg2, Gm7984, Pcdhga2,
Bhlhe40, Hsf3, Prkg1, Tfpi, Apex2, Cidea, Ddx60, GM10702, Gm4149, Gm10123, Gm10232, Nap1l5, Snhg11, Pdcd5-ps, Prtn3, Sox7, Gm3383, Sp4, Slc44a2, Gm3739, Pparg, Aacs, Leo1, Cybrd1, Pcdhgb7,
Rgs3, Asb1, Dcun1d3, Gm10557, Wscd1, Iqsec3, Gm3298, Tmem41b-ps, Trpv3, Gm8880, Gm3095, Ppm1l, Flad1, Gm13597, Pabpc1l, Fbxo47, Lrrc47, Eif2b3, Adhfe1, Ift43, Pdp2, Uck2, Cbx3-ps7, RP23-218K15.5, Pik3r1,
Serpina3g, Gm10288, Olfml1, Rps6kl1, Abcb1a, Gm10263, Cyp4f17, Gm9742, Cd209d, Bend3, Ptprz1, Stc1, Lif, Bnc2, Glis3, Rnf112, Spats1, Ankrd46, Ifit3b, Ldlr, Foxo1, Map3k4, B4galnt2, Gm11841, Trp63,
Chn1, Npr2, Mrap2, Cpa3, BC035947, Mup17, Gbp5, Dcst2, Aspa, Rpl31-ps8, Trib3, Gm5835, Acacb, Spata31f1a, Pclo, Irgm2, Rtp4, Mcpt4, Hepacam, Lmntd1, Trim45, Trub2, Mturn, Ldhb, Fgf2

Down-regulated or lower (250):
1810049J17Rik Abhd12 AC245272.1 Acyp2 Ada Adam2 Adam8 Adss1 Agpat4 Akr1c19 Akr1d1 Aldh1b1 Alpk2 Amz1 Angptl1 Ankrd13b Aph1c Apoc4 Aqp9 Arhgap22 Arhgap25 Arhgap9 Asgr2 Atf3 Atp6v0d2
Atp7b B4galnt1 B4galt5 Baiap2 Basp1 Batf Bbln Bcl2a1a Bcl2a1b Bco1 Begain Bicdl1 Birc5 Blnk Bltp3b Bok C4bp C5ar2 CAAA01147332.1 Cacna1d Cadm1 Card11 Cbs Ccdc85b Ccdc88b
Ccrl2 Cd180 Cd200r1 Cd300a Cd300c2 Cd300lb Cd300ld Cd52 Cd72 Cd83 Cdc20 Cdh1 Cdk18 Cdt1 Cenpe Cerk Chrna2 Chst10 Ckap4 Cks2 Cldn3 Clec12a Clec2g Clec4b1 Col12a1
Col24a1 Crlf2 Cxcl14 Cxcl16 Cyp26b1 Cyp2c23 D16Ertd472e Degs2 Dhrs9 Diras2 Dlg3 Dnase2a Dok3 Dpep2 Egr2 Eme1 Eno2 F7 Fos Gabbr2 Galnt6 Gas2l3 Gdf15 Gfra1 Gm10039
Gm10382 Gm10521 Gm10693 Gm13237 Gm14026 Gm15770 Gm15931 GM20678 Gm20768 Gm21988 Gm42674 Gm44503 Gm4459 Gm4952 Gm7114 Gm7291 Gm8399 Gpr137b Guca1a H2ac18 H2af-ps2 Hcst Hk3 Hmga1b Hnf1a
Hpgds Igsf6 Ikbke Il1rn Il7r Itgad Junb Kcnab2 Kcnh2 Kcnj14 Kcnn4 Kif19a Krt79 Lilrb4a Lilrb4b Lpxn Lrrc17 Lrrn2 Ly9 Maff Matk Mcm5 Meis3 Metrn Mgam
Mia2 Mmp24 Ms4a7 Msc Mag Mthfd1l Myh15 Nab2 Napsa Nceh1 Ncf4 Neurl2 Neurl3 Nfkbid Nhsl3 Tec Ociad2 Oit3 Otulinl P2rx5 Pacc1 Panx1 Pctp Pfkfb4 Pira2
Pak1 Plaur Plekha6 Plxdc1 Prom1 Psd4 Ptpn22 Rab43 Rapgef4 Rasgef1b Renbp Retreg1 Rfc5 Rgs1 Rhov Rnf122 Rnf128 Rps18-ps3 Rps19-ps6 Rragd Runx2 S1pr2 Sack1f Sbk1 Scand1
Sel1l3 Serpina3m Serpinb9b Sgms2 Spp1 Slamf8 Slc22a1 Slc25a13 Slc2a9 Slc38a3 Slc39a11 Slc39a2 Slc6a8 Lat2 Sms Snx22 Soat1 Specc1 Spi1 St18 Stab2 Stac2 Stap1 Stra6l Syn1
Syngr1 Tbc1d1 Tgfb1 Tgif1 Timp1 Tlr1 Tm4sf19 Tmem144 Tmem86a Tmsb10b Tnfaip2 Tnip3 Tpbg Tpd52 Trem2 Trim12a Ttyh2 Ubash3b Ubd Ubxn11 Vav1 Vsig8 Was Wdr38 Zan

Gene set: Perinatally Tetrabromodiphenyl Ether Bde-47 GSE112207 1
Study: GSE112207
